Organism: Mus musculus
Source: Enrichr library Ligand Perturbations from GEO
Set type: genes differentially expressed after treatment with a ligand
Resource: http://www.ncbi.nlm.nih.gov/geo/

Up-regulated or higher (416):
Nfkbia, Eif2s2, Oaz1, Plk2, H2ax, Dnttip2, Mt2, Ncor2, N4bp3, Slc39a7, Nxph3, Msrb1, Atf4, Eif1b, Neat1, Dio3, Hnrnpf, Sec61g, Caskin2, Selenok, Arc, Myh7, Adgre1, Ier3, Efnb1,
Phf10, Cstb, Wdr1, Midn, Aebp1, Tppp3, Pcna, Gpr146, Psen2, Luc7l3, Slc7a5, Sarnp, Nr4a1, Sfpq, Psmb10, Tra2a, Ubb, Bag5, Mat2a, Lrpap1, Gdf1, Herpud1, Rasd1, Col6a4, Hbb-bt,
Cacna1g, Anp32b, Polr2l, Hnrnpab, Srebf1, Htra1, Aif1, Klf4, Ltbr, Ctss, Ubtf, Snrk, Gas6, Atp5mk, Id1, Bag2, Wwc2, Nectin1, Ctsb, Hprt1, Ppid, Stat5a, Nrp2, Tmem200a, Hnrnpa3,
Dnajb1, Nfe2l1, Cyc1, Tmed9, Uqcrfs1, Junb, Mtch1, Pparg, Csrp1, Plet1, Setd2, Tob1, Cdr2l, Cdc42ep1, Crispld2, Cluh, Slc16a1, Map2k1, Wnt4, Ppp2r2c, Ramp3, Map7d1, Tubb6, Adgre5, Creld2,
Ddx5, Chsy1, Slc25a5, Ccn1, Nop58, Cox17, Eif4a1, Tnfrsf1a, Aldoa, Oaf, Tmsb4x, Pcbp1, Perp, Vps37b, Hmga1, Hagh, E2f6, Hba-a1, Bcl6, Map1lc3b, Scyl1, Socs1, 2510039O18Rik, Fkbp11, Cox6a1,
Psmb4, Atf3, Tbc1d10b, Lamb1, Klf2, Bst2, Phc2, Ccdc86, Zxdc, Raly, Trpc3, Septin9, Saraf, Lmna, Lars2, Klk1b5, 3000002C10Rik, Tex2, Srrm2, Ddx17, Brd2, Cox5a, Cebpd, Ppp1cc, Trim47,
Mnt, Btg2, Ldha, Rheb, Jph2, Tnfrsf12a, Cd52, Tgoln1, Hba-a2, Mad2l1, Pgam1, Rasl2-9, Nfil3, Atp5f1b, Ptges, Col8a2, Vegfa, Ogn, D430019H16Rik, Ngdn, Srsf2, Dctn6, Cdkn1a, Nrip1, Dennd2a,
Rpl15, Hyal2, Sphk1, Timp3, Eif4h, Rps27l, Apoe, Uqcrq, H3f3b, Gsn, Nt5dc3, Eif3j1, Polr2m, Hsp90aa1, Tpm4, Prpf38a, Actr10, Mdh2, Serp1, Ets2, Ehd1, Adamts4, Fbxo31, Ier5, Maff,
Ldlr, Ube2e1, Magoh, Gtf2f1, Hnrnpk, Pgf, Alas1, Med10, Srf, Ehd4, Alad, Vapa, Dusp6, Csnk2b, Tmem98, C1qbp, Tgm2, Hspd1, Fos, Ppp2r2d, F3, Aldh1a2, Cdc42, Nrtn, Rbbp7,
Ctps1, Txnrd1, Purb, Mknk2, Rhoc, Ppp1r14a, Cd81, Socs3, Gps1, Erh, Itgb5, Txndc17, Prelid3b, Cnbp, Eif1, Jund, Tlnrd1, Gpx4, Rbmxl1, Zfpm1, Ndufb8, Dhx30, Gdf15, Ptma, Scd2,
Pptc7, Tsen54, Isyna1, Pacsin3, Atf5, Hsp90b1, Dok7, Ier3ip1, Ddit4, Hspa8, Htra3, Adamts1, Prrx2, Tcf23, Pirb, Akirin1, Actg1, Pdxk, Sh3pxd2a, Rcn1, Nhp2, Ppan, Nip7, Litaf, Stat3,
Unc45a, Gnai3, Ss18, Gadd45a, Ptprs, Bccip, Padi1, Psmd3, Mcl1, Hey1, Gpx1, Efhd2, Snx5, Pdrg1, Aqp5, Tnip1, Mrpl43, Dynll1, Plac8, Errfi1, Cotl1, Slc12a4, Emp1, 2310022B05Rik, Il11ra1,
Myh9, Lgals1, Ndufb2, Blnk, Rhou, Sertad1, Fbl, Bcar1, Zyx, Ly86, Jdp2, D630039A03Rik, Hspb8, 4833439L19Rik, Tmcc3, Foxo6, Mapkapk2, C3, Myl9, Zbtb35, Nop56, Hnrnpm, Fbln2, Kif5b, Slc35b1,
Dab2ip, Ptpn1, Fcrl2, Swi5, Tubb2a, Ptpn18, Twist2, Cycs, Gadd45g, Hint1, Ddx54, Hspa5, Morf4l2, Sbds, Rab34, Tuba1c, Sar1a, Mrfap1, Mad2l2, P4ha2, Greb1, Eva1a, Sra1, Pcp4l1, Cct7,
Akt1, Inhbb, Ackr3, Rab5if, Hsph1, Inppl1, Pdgfrb, Smdt1, Pno1, Hnrnpu, Timm10, Dgka, Lrrc58, Chchd2, Eif3l, Nop2, Fth1, Lyz2, Mrpl20, Cnn1, Clic1, Fpgs, Sumo1, Phlda1, Efnb3,
Krt85, Tiparp, Actr3, Hnrnph1, Csnk1a1, Ier2, Utp3, Limd1, Amd2, Spcs1, Ckb, Atp5mc3, Atp1a1, Cyp2s1, Ngfr, Ezr, Hsd17b11, Cebpb, Ube2s, Egr1, Pim3, Cnn2, Lzts2, Cxxc5, Myl12b,
Plekhg3, Ralb, Ran, Vdac1, Tm4sf1, Tns1, Ubc, Lsr, Srp19, Gcat, Atxn2l, Arpc1b, Pakap, Nifk, Srgn, Eif3g

Down-regulated or lower (184):
Rpl37a Timp2 Rplp2 Pbxip1 Hdac5 Plekho1 Rps27a Rbm24 Ccn2 Eif3h Col1a2 Slc39a4 Rps19 Rack1 Fzd1 Rpl39 Mmp14 Ccdc80 Gm13777 Pmp22 Wfdc2 Krt18 Cbr3 Rps28 Ldhb
Abhd4 Ifitm3 Rpl41 LOC433197 Krtap4-6 Inmt Plin3 Chchd10 Rps21 Rps12 Rgma Gstm3 Ctdsp2 Hoxa10 Rpl9 Sprr2a1 Rspo1 Acta2 Rpl13 Lrig3 Nedd4 Cavin2 Ppp1r21 Selenbp1 Bok
Rps15a Tspan4 Fam171a2 Irf6 Rps20 Nenf Marcks Ubald2 Mmrn2 Rpl23a Myh11 Fbxo32 Gm6548 Dynlt1b Rpl13a Dcn Nod1 Rabac1 Meis2 Rpl26 Rpl3 Snhg18 Hoxa11 Gm6607 Fhl1
Id2 Rpl8 Igf2r Rpl6 Rpl23 Gpi1 Prmt2 Ptgr3 Rps29 Rpl36a Rnase4 Rps10 Gabarapl1 Tle1 Slc6a6 Aqp1 Nr2f2 Lum Mmp11 Lrrc17 Kank3 Rpl12 Rpl5 Pls3 Arhgef25
Rps16 mt-Co2 Tgif2 Rpl18a Plpp3 Selenop Ppic Fau Kctd15 Kcnj8 Rps27 Rpl30 Rpl36 Hic1 Rgs2 Anpep Rpl34 Gstm1 Rpl19 Rpl11 Plekhs1 Rps3 Thra Rpl28 Pagr1a
Fance Rab7b Plin2 0610009L18Rik Ifitm1 Eeig2 Prxl2a Rplp1 Rpl17 Casp2 Klk1b24 Myl6 Zfp503 Eci2 Malat1 Thy1 Echdc2 Rpl32 Cirbp Cldn5 Cd83 Nfic Rps17 Mical1 H2az2
Grb7 Rpl38 Btg1 Grcc10 Rps8 Rps23 Rps18 Zfyve21 Scx Apcdd1 Rps9 Gas1 Sparcl1 Sqstm1 Cnppd1 Haus4 Tgfbi Mgp Acbd4 Tpt1 Igfbp7 Dbp Gng11 Rps3a1 Txnip
Pabpc1 Eef1a1 Adgra2 Amer1 Rpl22 Galnt15 Rps14 Rps5 Pcmtd1

Set: 17beta-estradiol_mouse_uterus_GSE38800_ligand:123
Study: GSE38800
